Set: Atherosclerosis C0004153 mouse GSE363 sample 193
Species: Mus musculus
Database: Enrichr library Disease Perturbations from GEO
Study: GSE363
Set type: genes differentially expressed in disease samples or models against controls
Resource: http://www.ncbi.nlm.nih.gov/geo/

Up-regulated or higher (299):
1110004F10Rik, Aass, Abcc3, Abcg1, Acly, Acsl5, Actb, Actg1, Agt, Agxt, Ahsg, Alb, Aldh1a7, Ambp, Ang, Anxa6, Ap1s1, Apoa1, Apoa2, Apob, Apoc1, Apoc2, App, Aqp8, Arf5,
Arg1, Arhgdia, Arhgdib, Arl6ip1, Arl6ip5, Ass1, Atf5, Aup1, Basp1, Bcl6, Bgn, Bsg, Btg2, C1qa, C1qb, C1qc, C3, Cd5l, Cd74, Cdo1, Ceacam1, Cebpa, Cfi, Cfl1, Cfp,
Chchd3, Cirbp, Clec4f, Cltc, Cmbl, Col1a2, Col4a1, Cox7c, Cp, Cps1, Creld2, Cryl1, Csf1r-ps, Cst3, Cstb, Ctsb, Ctsd, Ctsl, Ctss, Cxcl1, Cyb5r3, Cyba, Cyp2c38, Cyp4a10, Cyp4a14,
Dbi, Dcn, Ddc, Dmbt1, Crp, Dmpk, Dnaja1, Dusp6, Dynll2, Ebp, Ece1, Echs1, Efna3, Lbp, Ehmt2, Elob, Elovl2, Elovl5, Elovl6, Eng, Eno1b, Epn1, Ethe1, Fads1, Fasn, Fbp1,
Fdft1, Fdps, Fgb, Fh1, Fkbp2, Fth1, G6pc1, Gamt, Rgs16, Gdf15, Gjb2, Gm11353, GM19558, Gm6570, Gnmt, Golga7, Gpam, Gpi1, Gpr12, Gpr50, Grb7, Grcc10, Gsta2, Gstm1, Gstm3,
Gstt1, Gstz1, H1f0, H2-Aa, H2-Eb1, H2-Q10, H2-Q7, H2-T13, H2-T18, Hal, Hba-ps3, Hgfac, Hgs, Hint2, Hip1r, Hmgcs1, Hmox1, Hp, Hpcal1, Hpx, Hsd3b7, Hsp90b1, Hspa5, Hspb8, Htra2,
Idi1, Ier2, Ifitm3, Ift88, Igfbp1, Igfbp2, Il18bp, Inpp4a, Itgb1, Itih2, Itih3, Itih4, Jund, Kng1, Krtcap2, Lamp1, Laptm4a, Laptm5, Lcat, Lgals3, Lgals3bp, Lgmn, LOC100043921, LOC100504882, Lrg1,
Lrrc59, Lsr, Lss, Ltbr, Lyz2, Med22, Mfge8, Mia2, Mir686, Mmp14, Mgat1, Mpeg1, Msrb1, Mt1, Mt2, Psap, Mtch2, Mthfs, Myh9, Ndufa9, Ndufb5, Ndufb7, Ndufs5, Ndufv1, Nnmt,
Npc2, Nr1d1, Ear2, Orm1, Orm2, Pcbp1, Pdia4, Phyh, Pigr, Pklr, Plac8, Plekhb2, Plg, Plin2, Pltp, Pnp, Pold2, Polr2f, Ppp2r1a, Prkar1a, Psen2, Psma3, Psma4, Psmd3, Ptms,
Ptp4a1, Pxmp2, Rae1, Rbfox2, Rcl1, Rdh11, Retreg1, Retreg2, Retsat, Rnase4, Zfp36, Rpl19, Rpl22l1, Rps10, Rps11, Rps18-ps6, Rps24, Rps28, Rps6, Rtn4, Saa2, Saa3, Samm50, Sat1, Sc5d,
Scarb1, Scd2, Sec61a1, Septin9, Serpina1a, Serpina1b, Serpina1e, Serpina3m, Serpinf2, Sgta, Sigmar1, Slc25a15, Slc25a25, Slc3a2, Snrpb, Sprr2g, Sprr2i, Sprr2j-ps, Sqle, Sqstm1, Stk10, Stom, Surf4, Tagln2, Tars1,
Me1, Tcn2, Tle5, Tmem176a, Tmem176b, Tmem250, Tmsb4x, Tpi1, Tradd, Ttr, Tuba1c, Txn2, Tyrobp, Ubb, Ubc, Uqcrb, Vcp, Vtn, Wbp1, Wfdc21, Ybx1, Ywhag, Zfp36l1

Down-regulated or lower (301):
0610005C13Rik, Aatk, Abcb4, Abcd3, Abcg2, Acaa1a, Acaa1b, Acaa2, Aco2, Acox1, Acsl1, Acta1, Adh1, Adh5, Adk, Ahcy, AI506816, Ak2, Akr1a1, Akr1c13, Akr1c6, Alad, Alas1, Aldh1a1, Aldh3a2,
Amacr, Amy1, Amy2a4, Amy2a5, Aox1, Apoa4, Apoa5, Apoe, Apoh, Aqp9, Por, Arl5a, Atp5f1e, Atp6v0e2, B2m, B4galt1, Bhlhe40, C4bp, C9, Ca3, Cd164, Cd1d2, Cel, Cela2a, Ces1d,
Ces3a, Cfd, Cfh, Cfhr1, Chpt1, Cidea, Cisd1, Cldn2, Clptm1, Copa, Cox6a1, Cox7a2, Cpt1a, Csad, Scp2, Ctrb1, Cyb5a, Cyp1a2, Cyp2a12, Cyp2a5, Cyp2c50, Cyp2c67, Cyp2c70, Cyp2d10, Cyp2d12,
Cyp2d26, Cyp2e1, Cyp2f2, Cyp3a16, Cyp4a12b, Cyp4v3, Cyp7a1, Cyp7b1, Dbp, Dipk2a, Dmgdh, Dnaaf10, Dscaml1, Eci1, Eci2, Eef1a1, Egfr, Eif3j1, Enpp2, Entpd5, Ephx2, Erdr1x, Errfi1, Esd, Etfb,
F12, F5, F9, Fabp1, Fabp2, Fah, Fdx1, Fga, Fgg, Fmo5, G0s2, Gc, Gbp7, Gcdh, Gclm, Ghr, Gk, Glrx3, Gm15772, GM19491, Gnai3, Gnas, Gne, Gpd1, Gspt1,
Gsta3, Gstp1, H1f2, H2-K2, H2-Q2, H2bc4, H6pd, Hadhb, Hagh, Hamp, Hba-a1, Hbb-b1, Herpud1, Hgd, Hibadh, Higd2a, Hk1, Hmgcs2, Hnf4a, Hsd17b10, Hsd17b2, Hsd17b4, Hsd3b2, Hsd3b5, Hsp90ab1,
Hspa1b, Hspd1, Hypk, Idh1, Igf1, Iigp1, Inhca, Inmt, Isca1, Isoc1, Itm2b, Bri3, Jtb, Keg1, Ldlr, Lect2, Lipc, LOC100048884, Lonp2, Gck, MARC2, Marchf5, Mbl2, Mcm10, Mgst1,
Mrpl18, Mrps17, Mug1, Mug2, Mug3-ps, Mup4, Mup5, Mup7, Mxd4, Myl12b, Mylk, Naa60, Nav2, Nckap1, Ndfip1, Ndufb3, Ngef, Nit1, Noct, Npc1, Nr1h4, Nr1i3, Oat, Otc, Pah,
Pex11a, Pgk1, Pgrmc1, Phlda1, Plpp3, Rbp4, Ppara, Ppia, Prdx1, Prdx5, Prdx6, Prpsap1, Prss2, Prss3b, Psd, Psma5, Psma6, Psmb3, Psmc6, Psmd4, Psmd8, Rab5if, Rac1, Ran, Rarres2,
Rdh7, Reep6, Rgn, Rnf10, Rnf13, Rpl13, Rpl34, Rpl37a, Rpl41, Rpl6, Rps2, Rps26, Rps3a1, Rps7, Sar1a, Scarb2, Scd1, Selenbp1, Selenof, Sephs2, Serinc3, Serp1, Serpina12, Serpina1c, Serpinc1,
Serpind1, Serping1, Sft2d1, Spp1, Slc10a1, Slc22a1, Slc22a28, Slc22a30, Mup1, Slc25a20, Slc25a39, Slc25a47, Slc27a2, Slc27a5, Slc2a2, Slc35d1, Slc37a4, Slc38a4, Sod1, Srebf1, Ssr3, St3gal5, Stard10, Stmp1, Strap,
Suclg2, Sun2, Tdo2, Thrsp, Timm13, Tlcd4, Tmem205, Tpmt, Trp53inp2, Try10, Try5, Tsc22d1, Tspan31, Txn1, Txndc5, Tysnd1, Ugdh, Ugt2b34, Ugt2b5, Upp2, Uqcr11, Usp2, Vkorc1, Wbp1l, Yipf1,
Zfand6
